G-Protein Gsα Sonic Hedgehog-Driven GSE53248 1
Mus musculus, Enrichr library RNAseq Automatic GEO Signatures Mouse

Study: GSE53248
Set type: genes differentially expressed between conditions of a GEO RNA-seq study

Up-regulated or higher (250):
2700099C18Rik Adamts14 Anp32b Apex1 Armc10 Aspm Atad2 Aurka Aurkb Barhl1 Basp1 Birc5 Bub1 C1ql1 Hpca Ccna2 Ccnb2 Ccnd1 Ccnd2 Cd24a Cd63 Cdc20 Cdc6 Cdca2 Cdca8
Cdh20 Cdk2ap1 Cdk4 Cdk6 Cecr2 Cenpa Cenpe Cenpf Cenpn Chaf1a Chek1 Chek2 Cip2a Ckap2l Clspn Ctxn1 Cxcr4 Dapk1 Dazap1 Dbn1 Dcx Ddah2 Ddr2 Ddx39b Dennd2a
Diaph3 Dlgap5 Dnajc9 Dock11 Draxin E2f1 E2f8 Ect2 Eef1a1 Espl1 Fanca Flna Fnbp1l Foxm1 Frmd4b Fscn1 Ftl1 Gins1 Gli1 Gm10275 Gm15500 Gm8186 Gpr153 Gsg1l Gtse1
H1f10 Hjurp Hk2 Hmgb2 Hmgb3 Hmgn1 Hmmr Hnrnpa1 Hnrnpab Hnrnpf Ier5 Ints7 Jpt1 Jpt2 Kif15 Kif22 Kif23 Kif2c Kifc1 Kmt5a Knl1 Knstrn Kntc1 Lig1 Limd1
Lmnb1 Lrr1 Lyz2 Mad2l1 Mad2l2 Map4k4 Ebf3 Marcks Marcksl1 Mastl Mcm10 Mcm2 Mcm3 Mcm4 Mcm5 Mcm6 Mcm7 Mex3a Mis18bp1 Mki67 Mns1 Mycn Nasp Ncapd2 Ncaph
Ndc80 Nfib Nnat Npm1 Nras Nuf2 Nup205 Nusap1 Oip5 Parpbp Pbk Pclaf Pcna Pdgfra Phb2 Phf21b Pidd1 Pif1 Pimreg Plekhg2 Poc1b Pole Pou3f2 Ppp1r14b Prc1
Prim1 Prr11 Prr36 Ptbp1 Ptch2 Ptma Ptprs Pwwp3b Racgap1 Rack1 Rad51ap1 Rad54b Rai14 Rassf3 Rbmx Rcn1 Rhno1 Rassf4 Rnd3 Rpl10 Rpl10-ps3 Rpl10a Rpl10a-ps1 Rpl14 Rpl17
Rpl22 Rpl23 Rpl23a Rpl30 Rpl32 Rpl35rt Rpl36a Rpl6 Rpl7 Rpl7a Rplp0 Rps11 Rps19 Rps20 Rps23-ps1 Rps24 Rps26 Rps28 Rps4x Rps5 Rps6 Rps6-ps4 Rps7-ps3 Rps8 Rps9
Rpsa Rpsa-ps10 Rrm1 Sgo1 Sgpl1 Sinhcaf Ska2 Slc29a1 Smarce1 Smc2 Smc4 Smo Snrpf Snrpg Sox11 Sox4 Spc25 Ss18 Stmn1 Tacc3 Taf15 Tbata Tcf19 Tcf3 Tead1
Tgif1 Timeless Tk1 Tmeff1 Tmem131l Tmod3 Tmpo Tmsb10 Top2a Tpm4 Tpt1 Tpt1-ps3 Tpx2 Trip13 Troap Tubb5 Ube2s Uhrf1 Ung Vrk1 Wdr90 Ybx1 Ybx3 Zfp422 Zfta

Down-regulated or lower (250):
Pkp4 Calm1 Gramd1b Stx1b Slc60a1 Serpini1 Lyrm9 Dlg4 Grm3 Spryd3 Pi4ka Retreg2 Lingo4 Ap1b1 Mpv17l Hspa4l Arfgef3 Tmem135 Ttc7b Mgat5 Wdr7 Sdha Rap1gds1 Dpp10 Chst10
Pakap Sstr3 Mpp7 Pcdhgb2 Rara Gpr63 Mtor Ttc9 Slc2a3 Osbpl6 Gal3st3 Aak1 Vapb Flrt1 Cds2 Pde4b Nsf Tpi1 Zbtb38 Pptc7 Gpr37 Aplp2 Hspa12a Zbtb7a Asph
Plekhb2 RP23-416J8.1 Ubash3b Nmnat2 Arhgef9 Cdc42bpa Camk1d Atp2a2 Plcxd3 Tango2 Nt5c1a Map2k1 Zfyve9 Fam168a Smim13 Pcsk1 Ano3 Rab3c Klc2 Mtmr7 Cnksr2 Grid2 Plxdc1 Nipa1 Stxbp5l
Gabbr1 Cgnl1 Kifbp Ogfod1 Actr3b Ttll5 Dnajc27 Nceh1 B230217C12Rik Pnkd Grb2 Atp1a1 Exoc6 Atl2 Syngr3 Ppm1l Ptprm Nab2 Gnaz Pcdh1 Madd Ankrd34b Dgkh Slc25a23 Scn2a
Fbxo41 Osbpl1a Dnajb14 Epb41l3 Dio2 Rnf123 Rasl10b Rims2 Wnk2 Vav3 Epm2a Tbc1d30 Cdh7 Ap2a2 Mprip Dagla Dennd4a Large1 Gprc5b Snx13 Arfgef2 Rcan3 Aldh5a1 Dstyk Rnf208
Atrn Sort1 Mapk8ip2 Fam78b Nptxr Mul1 Cep126 5730409E04Rik Cltc Grik3 Fbxw7 Cdh22 Fat1 Pacsin1 Fbxo9 Prepl Sptan1 Ldlrad4 Btbd3 Fads6 Klhl34 Scd3 Atp8a1 Arrb1 Dab1
Rtn4rl1 Adam22 Nos1ap Fam131b Map4 Mfn2 Nomo1 Klf9 Rapgefl1 Ghitm Chga Slc25a12 Kcnma1 Kcnc3 Syn1 Clec16a Ficd Inpp4a Adra1a Aco2 Efr3a Slc9a7 Adam23 Gnb5 Adamts2
Snap47 Cygb Homer3 Stxbp1 Mgat3 Xk Dynll2 Extl2 Synj1 Atp6v1b2 Mapre2 Auts2 Fry Pcdhac2 Rap1gap2 Vps13b Pitpna Dnajc18 Arf3 Pja2 St6galnac6 Tspyl4 Orai2 Ctxnd1 Ica1l
Clip3 Aldoa Kif5c Diras1 Cdip1 Rmdn3 Smap2 Trappc9 Ptprr Slc4a8 Nt5dc3 Tmem50b Pigk Magee1 Adcy9 Shank2 Ywhah Hlcs Rab43 Rhobtb2 Ralgapb Ahcyl1 Arhgap5 Gpr158 Prkg1
Dlat Setd7 Plcb4 Rab11fip4 Vwa8 Kirrel3 Gnao1 Htr1b Synj2 Kif1a Atp6v1a Rnf157 Htt Ap3m2 Cdkl5 Ppargc1b Psd3 Mapk10 Atp6v1c1 Pnma8c Cbx6 Tln2 Tbc1d9 Tmem38a Tanc1
